# lymphocytic choriomeningitis virus_mouse_spleen_GDS4556_microbe:100

Organism: Mus musculus
Source: Enrichr library Microbe Perturbations from GEO
Set type: genes differentially expressed after infection
Resource: http://www.ncbi.nlm.nih.gov/geo/

Up-regulated or higher (506):
2610034B04Rik, 2610318N02Rik, 2610524H06Rik, Pclaf, Speer1m, Tex52, A2m, Coxfa4l3, Abca13, Abcb1b, Acod1, Acot7, Actg2, Ada, Adap1, Adap2, Adgrg7, AF251705, Agtrap, AI607873, Aicda, Alpl, Ankrd55, Anxa2, Anxa4,
Aoah, Apobec2, Apol10a, Arl11, Asns, Atad5, Atp1b2, Atp6v0d2, Aurka, Batf, Batf2, BC023105, BC030867, Bcat1, Bcl2l14, Bex4, Bhlha15, Bhlhe40, Bhlhe41, Brip1, Bub1, Bub1b, C1qa, C1qb, C1qc,
Cip2a, C3ar1, C5ar1, Cacna1h, Calhm6, Camp, Ca13, Ca5b, Casp3, Ccl2, Ccl22, Ccl24, Ccl3, Ccl5, Ccl8, Ccnb1, Ccr2, Ccr5, Cd200r4, Cd300a, Cd300e, Cd300lb, Cd300ld, Cd68, Cda,
Cdc20, Cdc45, Cdca2, Cdca3, Cdca5, Cdkn1a, Cenph, Cenpi, Cenpm, Cenpn, Cep55, Ces2g, Chek1, Chi3l1, Chil3, Ckap2, Ckap2l, Ckap4, Clcn7, Clec10a, Clec12a, Clec4a1, Clec4a2, Clec4a3, Clec4d,
Clec4e, Clec5a, Clec7a, Cln6, Clspn, Cmklr1, Cndp2, Col12a1, Col1a1, Col8a1, Coro2b, Cpa3, Cpd, Cpne2, Cptp, Creb3l2, Creld2, Crmp1, Csf2ra, Csf3r, Cst7, Ctsg, Cxcl10, Cxcl16, Cxcl9,
Cxcr3, Cxcr6, Cysltr1, Ddah1, Ddias, Derl3, Dhdds, Dhfr, Dkkl1, Dlgap5, Dnajb9, Dnph1, Dpagt1, Dram1, E2f7, Eaf2, Ect2, Edem1, Edem2, Egln3, Elane, Ell2, Eme1, Emp1, Endou,
Enpp1, Entpd1, Epdr1, Ergic1, Eri2, Ern1, Espl1, Exo1, F10, F2rl2, Fabp5, Fabp7, Fanci, Faxc, Fblim1, Fbln2, Fcer1g, Fcgr1, Fcgr3, Fcgr4, Fcnb, Fgl2, Fkbp10, Fkbp2, Fpr1,
Frmd4b, Fscn1, Fut8, Galc, Gas2l3, Gata1, Gbgt1, Gbp2, Gbp2b, Gbp7, Gca, Gcsam, Gdf3, Gdpd1, Gen1, Gins1, Gla, Glrx, Cd300ld5, Gm12185, Gm12250, Ighv3-6, Gm4841, Iigp1c, Gm5424,
Gmppa, Lilrb4b, Gpm6a, Gpnmb, Gpr141, Gpr160, Gpr162, Gpr31b, Gpr33, Gpr55, Gstt3, Gtse1, Gzmb, Gzmk, H1f0, H2-M2, Hid1, Hk3, Hmmr, Hpse, Hspa13, Icos, Ido1, Ifi205, Ifi44,
Ifng, Igh-VX24, Ighg3, Ighm, Ighv1-26, Ighv1-53, Ighv1-72, Ighv14-2, Igk-V28, Igkj1, Igkv10-96, Igkv4-55, Igkv4-91, Igkv5-43, Igkv6-15, Igkv6-20, Igkv6-23, Igkv8-19, Igkv8-30, Igsf6, Iigp1b, Il12b, Il12rb1, Il12rb2, Il18bp,
Il18r1, Il18rap, Il1a, Il1r2, Il1rn, Il21, Il33, Ildr1, Impa2, Iqgap3, Irf7, Itga5, Jchain, Kcnmb1, Kdelr3, Kif14, Kif2c, Klra2, Klrb1b, Klrc1, Klrg1, Lacc1, Lap3, Lcn2, Lgals3,
Lgals3bp, Lilra5, Lilrb4a, Litaf, Lman1, LOC435333, LOC637260, Lpcat2, Lrg1, Lrrc59, Ltf, Ly6c1, Ly6i, Lyz1, Mad2l1, Man1c1, Mapre2, Mastl, Mcm10, Mcm5, Mcpt8, Mcub, Melk, Mest, Mfsd2a,
Mif, Mlkl, Mmp13, Mmp14, Mmp2, Mmp25, Mmp3, Mmp8, Ifi211, Mpo, Ms4a3, Ms4a6d, Ms4a7, Msr1, Mt1, Mt2, Mtfr2, Mybl1, Mybl2, Myo1f, Mzb1, Ncapg, Ncaph, Ndc1, Neil1,
Nek2, Nek6, Ngp, Ninj1, Nkg7, Nlrp1c-ps, Nr1h3, Nr4a2, Nt5dc2, Nuf2, Nuggc, Nutf2, Nxpe5, Oas1a, Oasl2, Oosp1, Orc1, Osbpl3, P2ry6, P4ha3, Pdcd1, Pdcd1lg2, Pde7b, Pdgfc, Pecr,
Pfkp, Pgam1, Phf11d, Pik3r6, Pilra, Pilrb2, Pimreg, Pklr, Pla1a, Pla2g7, Plat, Plau, Plin2, Plk1, Plpp5, Pltp, Pole, Pole2, Pon3, Ppa1, Ppt2, Prdm1, Prdx4, Prkar2a, Prr11,
Prrg4, Prss34, Prtn3, Psat1, Ptafr, Ptgs2, Pycr1, Qpctl, Rab32, Racgap1, Rad51, Rad54l, Raet1a, Raet1b, Raet1d, Raet1e, Rbm47, Reep6, Renbp, Rexo2, Rfc4, Rfc5, Rgs16, Rnf128, Rrm2,
Fam72a, S100a4, S100a6, S100a8, S1pr2, Saa3, Sack1d, Scimp, Sdc1, Sdc3, Sdf2l1, Sec24d, Sec61a1, Sema4a, Septin3, Serpina3f, Serpinb9, Serpine1, Sgo2a, Sgpp2, Shcbp1, Ska3, Slamf8, Slc11a1, Slc13a3,
Slc16a3, Slc31a1, Slc31a2, Slc66a3, Slc68a1, Slc6a4, Slc7a8, Slco3a1, Slfn3, Slit2, Slpi, Smpdl3b, Smyd2, Sostdc1, Spag5, Speer3, Spint1, Spon1, Spp1, Srpx2, Stac2, Steap2, Stil, Tarm1, Tbc1d7,
Tbx21, Tbxas1, Tcf19, Tfec, Tfpi, Tfr2, Tgfbi, Thbs1, Thbs2, Ticrr, Tigit, Timd2, Timp1, Tipin, Tlcd4, Tlr8, Tmem106a, Tmem214, Tmem39a, Tmem97, Tnc, Tnfaip2, Tnfrsf17, Tnfrsf9, Tnfsf8,
Tnip3, Tpi1, Tpx2, Trabd2b, Tram2, Trem3, Trip13, Troap, Ttc39c, Ttk, Ttll12, Tubb6, Tubg1, Tvp23a, Txndc11, Txndc5, Uck2, Upp1, Usp44, V165-D-J-C mu, Vat1, Vcan, Vdr, Wdr62, Wfdc17,
Xbp1, Xcr1, Xylb, Zbtb32, Zdhhc2, Zfand4

Down-regulated or lower (94):
- 9530009G21Rik (RIKEN cDNA 9530009G21 gene)
- A530021J07Rik (Riken cDNA A530021J07 gene)
- Abi3bp (ABI family member 3 binding protein)
- Adam23 (a disintegrin and metallopeptidase domain 23)
- Adamdec1 (ADAM-like, decysin 1)
- Adamts6 (ADAM metallopeptidase with thrombospondin type 1 motif 6)
- Adgrl3 (adhesion G protein-coupled receptor L3)
- Adipoq (adiponectin, C1Q and collagen domain containing)
- Atp1b1 (ATPase, Na+/K+ transporting, beta 1 polypeptide)
- B3gnt5 (UDP-GlcNAc:betaGal beta-1,3-N-acetylglucosaminyltransferase 5)
- BC094916
- Blk (Blk proto-oncogene, Src family tyrosine kinase)
- Bpgm (2,3-bisphosphoglycerate mutase)
- Ca3 (carbonic anhydrase 3)
- Ccr3 (C-C motif chemokine receptor 3)
- Ccr9 (C-C motif chemokine receptor 9)
- Cd163 (CD163 antigen)
- Cd209a (CD209a antigen)
- Cd209d (CD209d antigen)
- Cd55 (CD55 molecule, decay accelerating factor for complement)
- Cdo1 (cysteine dioxygenase 1, cytosolic)
- Ces1d (carboxylesterase 1D)
- Cfd (complement factor D)
- Chst3 (carbohydrate sulfotransferase 3)
- Cidec (cell death-inducing DFFA-like effector c)
- Coch (cochlin)
- Cpm (carboxypeptidase M)
- Cr2 (complement receptor 2)
- Cxcl12 (C-X-C motif chemokine ligand 12)
- Cyp2e1 (cytochrome P450, family 2, subfamily e, polypeptide 1)
- D130062J21Rik (RIKEN cDNA D130062J21 gene)
- Dapl1 (death associated protein-like 1)
- Dgat2 (diacylglycerol O-acyltransferase 2)
- Ebf1 (early B cell factor 1)
- Edaradd (EDAR associated via death domain)
- Ell3 (elongation factor RNA polymerase II-like 3)
- Fabp4 (fatty acid binding protein 4, adipocyte)
- Fcamr (Fc receptor, IgA, IgM, high affinity)
- Fcer2a (Fc receptor, IgE, low affinity II, alpha polypeptide)
- Fcmr (Fc fragment of IgM receptor)
- Gabrq (gamma-aminobutyric acid type A receptor subunit theta)
- Gm10759 (predicted gene 10759)
- Ccl21f (C-C motif chemokine ligand 21F)
- Gm4956 (predicted gene 4956)
- Gpd1 (glycerol-3-phosphate dehydrogenase 1 (soluble))
- Gsta3 (glutathione S-transferase, alpha 3)
- Igfbp5 (insulin-like growth factor binding protein 5)
- Il5ra (interleukin 5 receptor, alpha)
- Il7r (interleukin 7 receptor)
- Itm2a (integral membrane protein 2A)
- Kcnj16 (potassium inwardly-rectifying channel, subfamily J, member 16)
- Klra14-ps (killer cell lectin-like receptor subfamily A, member 14, pseudogene)
- Klra19 (killer cell lectin-like receptor, subfamily A, member 19)
- Klra4 (killer cell lectin-like receptor, subfamily A, member 4)
- Klra5 (killer cell lectin-like receptor, subfamily A, member 5)
- Lrat (lecithin-retinol acyltransferase (phosphatidylcholine-retinol-O-acyltransferase))
- Ltbp4 (latent transforming growth factor beta binding protein 4)
- Mageb16-ps1 (MAGE family member B16, pseudogene 1)
- Mapk11 (mitogen-activated protein kinase 11)
- Mcoln3 (mucolipin 3)
- Mir142 (microRNA 142)
- Mir144 (microRNA 144)
- Mir15a (microRNA 15a)
- Mir15b (microRNA 15b)
- Mir505 (microRNA 505)
- Mir7-1 (microRNA 7-1)
- Ncr1 (natural cytotoxicity triggering receptor 1)
- Niban3 (niban apoptosis regulator 3)
- Ogn (osteoglycin)
- Pcolce2 (procollagen C-endopeptidase enhancer 2)
- Phxr4 (per-hexamer repeat gene 4)
- Pon1 (paraoxonase 1)
- Prkce (protein kinase C, epsilon)
- Rapgef4 (Rap guanine nucleotide exchange factor (GEF) 4)
- Retn (resistin)
- Retnla (resistin like alpha)
- Rny1 (RNA, Y1 small cytoplasmic, Ro-associated)
- Sbk1 (SH3-binding kinase 1)
- Scn7a (sodium channel, voltage-gated, type VII, alpha)
- Serpina3c (serine (or cysteine) peptidase inhibitor, clade A, member 3C)
- Slc15a2 (solute carrier family 15 (H+/peptide transporter), member 2)
- Snora28 (small nucleolar RNA, H/ACA box 28)
- Snord37 (small nucleolar RNA, C/D box 37)
- Sparcl1 (SPARC-like 1)
- Trgv1 (T cell receptor gamma, variable 1)
- Trgv4 (T cell receptor gamma, variable 4)
- Thrsp (thyroid hormone responsive)
- Timd4 (T cell immunoglobulin and mucin domain containing 4)
- Tnxb (tenascin XB)
- Trat1 (T cell receptor associated transmembrane adaptor 1)
- Trim30b (tripartite motif-containing 30B)
- Vsig4 (V-set and immunoglobulin domain containing 4)
- Xkrx (XK related, X-linked)
- Zfp318 (zinc finger protein 318)

Study: GDS4556
